Genes Changed In Cerebellum Of 6 Wk ATXN2Q127 Mice E-MTAB-6293
Homo sapiens, Enrichr library HDSigDB Human 2021

Study: E-MTAB-6293
Set type: gene signatures collected for Huntington's disease research
Resource: https://www.hdinhd.org/

Genes (447):
A1CF, ABHD15, ABI3BP, ACOT1, ACOT2, ACVR1, ACVR1C, ADAM23, ADAMTS19, ADAMTS3, ADCYAP1, AFF1, AGO2, ALDOC, ANK1, ANKRD33B, ANKRD34C, ANKS1B, ARAP1, ARFGEF1, ARHGAP15, ARHGAP20, ARHGAP26, ARHGAP31, ARHGAP32,
ARHGAP40, ARHGAP5, ARHGDIB, ARHGEF33, ARID1A, ASB4, ASTN2, ATF3, ATL2, ATP1A3, ATP2A2, ATP2A3, ATP2B2, B3GNT5, B4GALNT3, BAHCC1, BASP1, BCAR1, BEAN1, BID, BSN, BTG2, C1QA, CA7, CA8,
CABP7, CACNA1A, CACNA1G, CACNA2D2, CACNB2, CACNG2, CALB1, CAMTA2, CASP3, CASQ2, CBL, CCL15, CCL23, CD47, CDH9, CELF2, CELSR2, CEP126, CEP72, CEP76, CERK, CHAC1, CHRDL1, CHRM5, CHST8,
CLEC7A, CLIP3, CLMN, CLSTN2, CMYA5, CNTN3, CNTNAP5, COCH, COL16A1, COL18A1, COL24A1, COL5A1, COL6A4P1, COL6A4P2, COLEC10, COLQ, CORIN, CORO2B, COX6B2, CPEB1, CPLX4, CPNE4, CPSF4L, CSDC2, CTTNBP2,
CYTH3, DACH1, DAGLA, DAP, DEFB136, DGKH, DGKZ, DISC1, DLG2, DLGAP4, DNER, DOC2B, DOCK4, DPP10, DPY19L3, DVL3, EBF2, EFCAB6, EIF1, EIF4EBP2, EPOR, ESPN, ETNK2, ETV5, EYA4,
FAAP100, FAM107B, FAM117A, FAM174B, FAM222A, FAM240B, FAM78B, FAR2, FBLN7, FBXL17, FBXL22, FCER1G, FCRL2, FEM1C, FER1L5, FGD3, FGF10, FGF11, FGF7, FMNL1, FOXK1, FOXP4, FRMPD3, FSTL4, FUT9,
GABBR1, GABBR2, GABRA2, GAL3ST3, GALNS, GALR1, GAP43, GARNL3, GBP4, GBP7, GCHFR, GDF11, GFAP, GFOD1, GLDC, GLRA2, GNAO1, GNG13, GP1BB, GPC6, GPR171, GPR63, GPR82, GRIA3, GRID2,
GRID2IP, GRIK1, H2BC13, H2BC5, HAS2, HDC, HIPK2, HNRNPA3, HOMER3, HPCAL1, HRK, HS3ST2, HSPA12A, HTR1B, HUNK, ICMT, ID2, IGFBP5, IL22, IL23A, IMPG2, INPP4A, INPP5A, INSYN1, IPO5,
IREB2, IRF2BPL, ITGAV, ITGB6, ITPKA, ITPR1, KCNA6, KCNAB1, KCNC1, KCNC3, KCND3, KCNMA1, KCNMB4, KCNS3, KCNV2, KCTD12, KCTD9, KIAA1217, KITLG, KLHL29, KRT77, KSR2, LAMC2, LARGE1, LGR5,
LGR6, LHPP, LHX1, LHX2, LHX5, LINGO4, LIPH, LONRF1, LRP1, LRP8, LRRN2, LY86, MAP1A, MAST1, MAST4, MBL2, MDFI, MEGF10, MFHAS1, MLPH, MMP20, MPLKIP, MPRIP, MT-ND2, MT-ND6,
MTSS1, MTSS2, MTTP, MXRA7, MYBPC1, MYO10, NAA15, NAF1, NAV1, NECTIN1, NEK2, NELL1, NEXN, NHSL2, NLGN2, NNAT, NOG, NOL3, NOMO1, NOMO2, NOMO3, NOS1, NOS1AP, NOTUM, NOVA2,
NPPC, NPR1, NPTX1, NPTXR, NR4A2, NR4A3, NTF3, NWD2, OPN3, OSTN, OTOA, PAPPA, PCBP2, PCDH1, PCDHAC1, PCDHAC2, PCP2, PCP4, PCSK6, PDE5A, PDE9A, PEG10, PIK3R6, PITPNM3, PLCB3,
PLEKHD1, PLPP6, PLXDC1, PMF1, PMF1-BGLAP, PNMA2, POGK, POLR2A, POM121, POM121B, POM121C, POPDC3, PPP1R16B, PPP1R17, PPP1R1B, PPP4R4, PRKCG, PRKG1, PRMT8, PRND, PRRC2B, PRRT4, PSD2, PTCH1, PTCHD4,
PTPRM, PTPRR, PTPRZ1, QRFPR, RAB3D, RAPH1, RGS4, RGS8, RHOBTB2, RIPOR1, RIPOR2, RMDN3, RNF152, RNF19B, RORA, SAMD3, SAMD8, SBK1, SCD, SCN4B, SEMA7A, SEPTIN11, SESTD1, SEZ6L, SFRP2,
SFRP4, SH2D4B, SHANK1, SHANK2, SHC4, SHISA6, SHMT1, SKOR2, SLC12A5, SLC1A6, SLC20A1, SLC32A1, SLC36A1, SLC38A8, SLC44A5, SLC5A1, SLC6A17, SORL1, SOX3, SOX9, SPAG5, SPATA46, SPNS2, SPRY3, SPRY4,
SPTBN2, SPTSSB, SRGAP1, SRL, ST8SIA1, STAC, STAT4, STK17B, STRIP2, SUSD2, SV2C, SVEP1, SVIL, SYT7, TBC1D15, TCIM, TCP11, TDRD5, TH, TIMP1, TLCD3B, TLNRD1, TMEM102, TMEM179, TMEM200B,
TMEM254, TMEM26, TMEM94, TMIE, TMTC1, TNC, TNFRSF8, TRABD2B, TREM2, TRIB1, TRIM62, TRIM67, TRIM9, TRPC3, TSPAN11, TTLL5, TUBA8, UBASH3B, UBQLN2, UCHL1, ULK1, USO1, UTS2B, VAMP2, WASF1,
WASHC2A, WASHC2C, WASL, WHRN, WIZ, WNK2, WNT3, XK, XKRX, XRCC3, XYLT1, YWHAH, ZBTB33, ZBTB34, ZDHHC14, ZFAND4, ZFPM1, ZMAT3, ZMIZ1, ZNF385A, ZNF385C, ZNF853
